Organism: Homo sapiens
Source: Enrichr library LINCS L1000 Chem Pert
Set type: genes differentially expressed after treatment with a drug or compound
Resource: https://clue.io/

Up-regulated or higher (103):
- ABHD6 (abhydrolase domain containing 6, acylglycerol lipase)
- ACAA2 (acetyl-CoA acyltransferase 2)
- ACOX3 (acyl-CoA oxidase 3, pristanoyl)
- ACSBG1 (acyl-CoA synthetase bubblegum family member 1)
- ACTG1 (actin gamma 1)
- ADA (adenosine deaminase)
- ADAMTS7 (ADAM metallopeptidase with thrombospondin type 1 motif 7)
- ADCY9 (adenylate cyclase 9)
- ADCYAP1 (adenylate cyclase activating polypeptide 1)
- ADH5 (alcohol dehydrogenase 5 (class III), chi polypeptide)
- AKR1B1 (aldo-keto reductase family 1 member B)
- ANXA2P1 (annexin A2 pseudogene 1)
- AP1M2 (adaptor related protein complex 1 subunit mu 2)
- AP2S1 (adaptor related protein complex 2 subunit sigma 1)
- APOE (apolipoprotein E)
- ARHGAP35 (Rho GTPase activating protein 35)
- ARHGEF18 (Rho/Rac guanine nucleotide exchange factor 18)
- ARHGEF3 (Rho guanine nucleotide exchange factor 3)
- ARID5B (AT-rich interaction domain 5B)
- ASMTL (acetylserotonin O-methyltransferase like)
- ASRGL1 (asparaginase and isoaspartyl peptidase 1)
- ATG9A (autophagy related 9A)
- ATP2B1 (ATPase plasma membrane Ca2+ transporting 1)
- ATP2C1 (ATPase secretory pathway Ca2+ transporting 1)
- ATRAID (all-trans retinoic acid induced differentiation factor)
- BAHCC1 (BAH domain and coiled-coil containing 1)
- BAP1 (BRCA1 associated deubiquitinase 1)
- BHLHE40 (basic helix-loop-helix family member e40)
- C1QA (complement C1q A chain)
- C1QB (complement C1q B chain)
- C5 (complement C5)
- CALM1 (calmodulin 1)
- CASP10 (caspase 10)
- CBX3 (chromobox 3)
- CCDC106 (coiled-coil domain containing 106)
- CCL18 (C-C motif chemokine ligand 18)
- CCL25 (C-C motif chemokine ligand 25)
- CCR9 (C-C motif chemokine receptor 9)
- CDHR1 (cadherin related family member 1)
- CEP76 (centrosomal protein 76)
- CEP83 (centrosomal protein 83)
- CFH (complement factor H)
- CMAS (cytidine monophosphate N-acetylneuraminic acid synthetase)
- COL1A1 (collagen type I alpha 1 chain)
- COPS7B (COP9 signalosome subunit 7B)
- COPS8 (COP9 signalosome subunit 8)
- COPZ2 (coat protein complex I subunit zeta 2)
- CPD (carboxypeptidase D)
- CRBN (cereblon)
- CREB3L1 (cAMP responsive element binding protein 3 like 1)
- CTBP2 (C-terminal binding protein 2)
- DCAF11 (DDB1 and CUL4 associated factor 11)
- DDIT4 (DNA damage inducible transcript 4)
- DDX31 (DEAD-box helicase 31)
- DICER1 (dicer 1, ribonuclease III)
- EDEM3 (ER degradation enhancing alpha-mannosidase like protein 3)
- EN1 (engrailed homeobox 1)
- EPS8L1 (EPS8 signaling adaptor L1)
- ETV2 (ETS variant transcription factor 2)
- FAIM (Fas apoptotic inhibitory molecule)
- FAM13B (family with sequence similarity 13 member B)
- FBLN1 (fibulin 1)
- FDFT1 (farnesyl-diphosphate farnesyltransferase 1)
- FERMT2 (FERM domain containing kindlin 2)
- FOXF1 (forkhead box F1)
- FOXI1 (forkhead box I1)
- FSTL3 (follistatin like 3)
- GABRB3 (gamma-aminobutyric acid type A receptor subunit beta3)
- GBE1 (1,4-alpha-glucan branching enzyme 1)
- GSTT4 (glutathione S-transferase theta 4)
- HEMK1 (HemK methyltransferase 1, mitochondrial release factors N(5)-glutamine)
- HIC2 (HIC ZBTB transcriptional repressor 2)
- HSD17B11 (hydroxysteroid 17-beta dehydrogenase 11)
- HSP90B1 (heat shock protein 90 beta family member 1)
- HTR5A (5-hydroxytryptamine receptor 5A)
- IL21R (interleukin 21 receptor)
- ILK (integrin linked kinase)
- INPP5D (inositol polyphosphate-5-phosphatase D)
- IPO9 (importin 9)
- L1CAM (L1 cell adhesion molecule)
- NOX4 (NADPH oxidase 4)
- NR3C1 (nuclear receptor subfamily 3 group C member 1)
- NRL (neural retina leucine zipper)
- PKP3 (plakophilin 3)
- PLCE1 (phospholipase C epsilon 1)
- PMM2 (phosphomannomutase 2)
- PNP (purine nucleoside phosphorylase)
- PTK2B (protein tyrosine kinase 2 beta)
- PYY (peptide YY)
- REEP5 (receptor accessory protein 5)
- RFC5 (replication factor C subunit 5)
- SFN (stratifin)
- SH3BP5 (SH3 domain binding protein 5)
- STUM (stum, mechanosensory transduction mediator homolog)
- TBC1D1 (TBC1 domain family member 1)
- TMEM59L (transmembrane protein 59 like)
- TRIM13 (tripartite motif containing 13)
- TXNRD1 (thioredoxin reductase 1)
- UBQLN2 (ubiquilin 2)
- WASHC3 (WASH complex subunit 3)
- XRCC4 (X-ray repair cross complementing 4)
- ZNF451 (zinc finger protein 451)
- ZNF83 (zinc finger protein 83)

Down-regulated or lower (161):
ABHD2, ACOT13, ACTB, ACTR5, ADAM3A, ADAM5, ADGRB3, AKR1C1, ALAD, AMD1, AMH, ANKRD13C-DT, ANKRD2, ANKRD27, ANKRD36BP2, APAF1, APPBP2, ARHGAP26, ARHGDIB, ARHGEF10, ARHGEF40, ARL1, ARMC8, ARNT, ARSB,
ASB1, ASMT, ASTN1, ATM, ATP2A3, ATP5MJ, ATP6AP2, ATP6V1D, ATP8B4, ATP9A, ATXN7L1, BABAM2, BAD, BCAR3, BMAL1, BTN3A1, C2CD2, C6orf62, CACNG1, CADM4, CALR, CAPNS1, CASP10, CCDC33, CD47,
CD6, CD7, CD84, CD86, CDC14B, CDC16, CDH18, CDKL5, CENPA, CES3, CHD3, CHN1, CLCNKB, CLDN9, CLEC5A, CLTCL1, CNIH1, CNTLN, COA1, COL4A6, COL5A1, CRYBB1, CYP1A1, DAXX, DBN1,
DCAKD, DDX27, DEGS1, DENND3, DHRS7B, DLX4, DPY19L2P2, DSP, DTX3, EED, EFCAB14, EGFR, ELK4, ELMO1, FERMT2, FGF18, FLAD1, FLJ11292, FOLH1, FRAT1, FRAT2, FTSJ1, FUBP1, FUT2, GABBR1,
GABRG2, GAS7, GFI1B, GK, GM2A, GMIP, GNAS, GNB3, GPATCH3, GPR161, GPX7, GRAMD1C, GRK3, GSTA1, GTF2A1, GUCA2B, GUCY1A2, H2AC4, H2AC8, H2AZ2, H2BC5, HNRNPC, HPCA, ID2, IKBKE,
IL1B, IL1R1, ITGB5, KIF14, KIFBP, KNOP1, LAGE3, LRRC41, LSR, LYRM1, MAOB, MLLT11, MYL9, NET1, NRSN2, NRTN, OXCT1, PIP4K2B, PRKACA, PSME2, PTPRC, RPN1, SACK1E, STAT5B, TFDP1,
TGFBR2, TIMM17B, TOR1A, TRAM2, WIPI1, ZC2HC1C, ZNF783, ZNF79, ZNHIT2, ZNHIT3, ZNHIT6

Gene set: CPD003 MCF7 24H-pyrvinium pamoate-10.0
